# CRCGN015_HEPG2_48H:E11

Organism: Homo sapiens
Source: Harmonizome dataset Carcinogenome Chemical Perturbation Carcinogenicity Signatures
Set type: small molecule perturbation
Association: gene-small molecule perturbation associations by differential expression of gene following small molecule perturbation
Measurement: gene expression by L1000 assay

4,4'-methylene-bis(2-methyl?aniline) 33.66 um perturbation at 48 h in HEPG2 (Carcinogenome)

Increased expression (10):
PACSIN3, DNAJB2, NR1H2, EPN2, CHAD, GRWD1, VWA1, ARFGAP2, GMPPA, CERS1

Decreased expression (5):
- STAT1 (signal transducer and activator of transcription 1)
- JMJD6 (jumonji domain containing 6, arginine demethylase and lysine hydroxylase)
- MT1X (metallothionein 1X)
- GBP1 (guanylate binding protein 1)
- CXCL9 (C-X-C motif chemokine ligand 9)
